Organism: Homo sapiens
Source: Enrichr library LINCS L1000 Chem Pert
Set type: genes differentially expressed after treatment with a drug or compound
Resource: https://clue.io/

Up-regulated or higher (112):
- NR1H2 (nuclear receptor subfamily 1 group H member 2)
- STUM (stum, mechanosensory transduction mediator homolog)
- RPAIN (RPA interacting protein)
- PNLIPRP2 (pancreatic lipase related protein 2 (gene/pseudogene))
- GSTZ1 (glutathione S-transferase zeta 1)
- ARHGEF7 (Rho guanine nucleotide exchange factor 7)
- ALX3 (ALX homeobox 3)
- IMPG1 (interphotoreceptor matrix proteoglycan 1)
- TBC1D1 (TBC1 domain family member 1)
- NRSN2 (neurensin 2)
- RABEPK (Rab9 effector protein with kelch motifs)
- PRPSAP2 (phosphoribosyl pyrophosphate synthetase associated protein 2)
- STK39 (serine/threonine kinase 39)
- CTBP2 (C-terminal binding protein 2)
- NRF1 (nuclear respiratory factor 1)
- ADAP1 (ArfGAP with dual PH domains 1)
- HSD17B11 (hydroxysteroid 17-beta dehydrogenase 11)
- DTNA (dystrobrevin alpha)
- TBX10 (T-box transcription factor 10)
- KIDINS220 (kinase D interacting substrate 220)
- CLDN18 (claudin 18)
- DST (dystonin)
- PRX (periaxin)
- CHIC2 (cysteine rich hydrophobic domain 2)
- ZNF787 (zinc finger protein 787)
- CA4 (carbonic anhydrase 4)
- GYS1 (glycogen synthase 1)
- NSUN5 (NOP2/Sun RNA methyltransferase 5)
- WFDC8 (WAP four-disulfide core domain 8)
- ZWINT (ZW10 interacting kinetochore protein)
- ADCY3 (adenylate cyclase 3)
- NT5DC2 (5'-nucleotidase domain containing 2)
- CDH3 (cadherin 3)
- INHBE (inhibin subunit beta E)
- ZNF329 (zinc finger protein 329)
- KLHL27 (kelch like family member 27)
- IL16 (interleukin 16)
- TCP11L1 (t-complex 11 like 1)
- CAV1 (caveolin 1)
- STK10 (serine/threonine kinase 10)
- FZD9 (frizzled class receptor 9)
- ABCA6 (ATP binding cassette subfamily A member 6)
- KCNQ1 (potassium voltage-gated channel subfamily Q member 1)
- ATP2B3 (ATPase plasma membrane Ca2+ transporting 3)
- CCNA2 (cyclin A2)
- C1QB (complement C1q B chain)
- MAP4 (microtubule associated protein 4)
- GPER1 (G protein-coupled estrogen receptor 1)
- CTSE (cathepsin E)
- ALOX5AP (arachidonate 5-lipoxygenase activating protein)
- COMMD4 (COMM domain containing 4)
- EEA1 (early endosome antigen 1)
- FERMT2 (FERM domain containing kindlin 2)
- ADD3 (adducin 3)
- KLK3 (kallikrein related peptidase 3)
- EPS8L1 (EPS8 signaling adaptor L1)
- KLHL9 (kelch like family member 9)
- CEP76 (centrosomal protein 76)
- PRP4K (pre-mRNA processing factor kinase PRP4K)
- COL19A1 (collagen type XIX alpha 1 chain)
- ATP6V0E1 (ATPase H+ transporting V0 subunit e1)
- CAPG (capping actin protein, gelsolin like)
- CAPN10 (calpain 10)
- KRT4 (keratin 4)
- XK (X-linked Kx blood group antigen, Kell and VPS13A binding protein)
- WASHC3 (WASH complex subunit 3)
- AKT3 (AKT serine/threonine kinase 3)
- APEH (acylaminoacyl-peptide hydrolase)
- FPGS (folylpolyglutamate synthase)
- APOBR (apolipoprotein B receptor)
- KCNMA1 (potassium calcium-activated channel subfamily M alpha 1)
- ANKRD12 (ankyrin repeat domain 12)
- GRIN1 (glutamate ionotropic receptor NMDA type subunit 1)
- IFNW1 (interferon omega 1)
- PPFIBP2 (PPFIB scaffold protein 2)
- PPFIBP1 (PPFIB scaffold protein 1)
- ENDOU (endonuclease, poly(U) specific)
- ELP4 (elongator acetyltransferase complex subunit 4)
- AKR7A3 (aldo-keto reductase family 7 member A3)
- ASCL3 (achaete-scute family bHLH transcription factor 3)
- GNA15 (G protein subunit alpha 15)
- CRH (corticotropin releasing hormone)
- APOE (apolipoprotein E)
- AFF1 (ALF transcription elongation factor 1)
- PLA2G2E (phospholipase A2 group IIE)
- CACNA1I (calcium voltage-gated channel subunit alpha1 I)
- BTBD2 (BTB domain containing 2)
- CASC3 (CASC3 exon junction complex subunit)
- NPAS1 (neuronal PAS domain protein 1)
- LOC440434
- TRIM13 (tripartite motif containing 13)
- ZNHIT3 (zinc finger HIT-type containing 3)
- KCNJ5 (potassium inwardly rectifying channel subfamily J member 5)
- C1QA (complement C1q A chain)
- UTRN (utrophin)
- ESR1 (estrogen receptor 1)
- EHD2 (EH domain containing 2)
- BTG1 (BTG anti-proliferation factor 1)
- DCAF6 (DDB1 and CUL4 associated factor 6)
- PKP1 (plakophilin 1)
- KCNK15 (potassium two pore domain channel subfamily K member 15)
- ATF2 (activating transcription factor 2)
- EPHA3 (EPH receptor A3)
- IPPK (inositol-pentakisphosphate 2-kinase)
- TAOK1 (TAO kinase 1)
- BMP3 (bone morphogenetic protein 3)
- LBP (lipopolysaccharide binding protein)
- NRTN (neurturin)
- TFAP2A (transcription factor AP-2 alpha)
- GAL (galanin and GMAP prepropeptide)
- BMERB1 (bMERB domain containing 1)
- CROCCP3 (CROCC pseudogene 3)

Down-regulated or lower (108):
CCND2, CUL3, ABCG1, AP3D1, H4C4, CEP135, CCDC59, APC2, BRD4, CYP1A1, CLDN7, POP4, ARID5B, ACTL7B, CDC42EP2, CPNE3, IGFBP2, DDO, ASS1, EXOC2, ADSS2, EHMT1, CCL18, DRAM1, VPS26C,
CA12, HTT, PIGB, LDAH, GFRA2, MCUR1, EIF2S2, CENPC, ETV3, EPB41L2, ASPH, CCL5, ELOC, HMGCS1, XBP1, DEPDC5, SSBP2, COBLL1, SPDL1, FGF2, GORASP2, EML3, ARF1, TNIP1, KCTD5,
HROB, ACAT2, BID, CHD8, CLN8, ARID1A, PTPN1, TMEM109, BRD7, RGS2, BCR, HLA-DMA, HFE, FADS3, AP3S2, C11orf71, EIF4E2, GRN, CHRNA4, CDKN2D, ELAVL4, CTBS, ASIC2, CCR10, ANXA11,
ACTL8, DLK2, FBXO9, ANKRD36BP2, DPP6, CHD7, CTNND1, CRHR1, SLC5A6, CEP85, HGF, GADD45B, AKT1, REX1BD, CDC73, CMA1, DCK, FIP1L1, LPGAT1, C14orf93, ARHGAP28, BAP1, BCLAF1, TMED10, NFATC4,
PRCP, DYNLRB1, CNIH1, CALM1, SMNDC1, BZW1, URI1, DLGAP1

Set: CPC004 HA1E 24H-simvastatin-10.0
